# CRCGN017_MCF10A.WT.HP_24H:E01

Organism: Homo sapiens
Source: Harmonizome dataset Carcinogenome Chemical Perturbation Carcinogenicity Signatures
Set type: small molecule perturbation
Association: gene-small molecule perturbation associations by differential expression of gene following small molecule perturbation
Measurement: gene expression by L1000 assay

tetrakis(hydroxymethyl)phosphonium sulfate 101.98 um perturbation at 24 h in MCF10A.WT.HP (Carcinogenome)

Increased expression (255):
NUCB2, MLLT11, TXNRD1, TLR4, RAP1GAP, GLRX, LRP10, CNRIP1, MVP, POLD4, ABHD4, SLC35B1, CDPF1, WFS1, NIT1, STX4, CXCR4, HMOX1, DUSP14, TIMP2, PLA2G15, HYOU1, CARMIL1, ABCB6, AGR2,
CANT1, IGHMBP2, CD55, GCNT3, NCSTN, MISP, STXBP1, P2RX1, N4BP3, TNIP1, SYNE2, CDIPT, MAP7, SLC2A6, DOK7, CRELD2, PGPEP1, RBKS, ARSA, MMAB, CLTC, WASHC5, TCEA2, FOXO4, HPSE,
DGKD, MOGS, ID2, TBXA2R, PBXIP1, FOSL2, CALCOCO1, PDE1C, LOXL1, KRT8, PRKAG2, ZC3H12A, CYP4F11, TM4SF20, SLC27A3, LTB, DNAH2, SLC35A3, MINDY1, ABCA7, PSG2, WNT11, SPSB1, TNFSF9, SPATA20,
ERBB2, IDUA, TMEM94, CHST15, MAP3K7CL, GSDMB, HBB, MKNK1, OSGIN1, PRSS8, TUFT1, TP53I3, MYH9, FURIN, SLC12A6, CD22, C2CD2, ACAA1, PDGFD, DHX32, CCS, HECTD3, AP1G1, KIAA0319, ABCC2,
PSMD2, DES, APOA4, GPX2, ADAMTS6, KCNJ3, PRAMEF10, TMEM53, SCRN1, BLVRB, MUC13, PPOX, KRT18, TSNAXIP1, EZR, DNAH3, KDM6B, ACADVL, CRYGB, EPHA3, TNFAIP1, GSTM2, SMPDL3A, ARSD, SLC9A5,
GRM6, ISG20, SQSTM1, CRELD1, KIAA1614, LOC102724428, ABL2, CTSA, GASK1B, MAP1LC3B, TSGA10, UBE2L6, KIF3C, SLC67A1, ACTL8, EMILIN2, TMEM127, PCYT1A, CCDC186, DMPK, ZNF507, RIPOR2, LIPF, PSEN2, KCND1,
CYP11B2, GPC1, KRT12, HLA-F, DCTN1, LNPEP, SPATA2L, FBXL8, TMEM184B, PERP, CYP11B1, PHTF1, MSX2, DSG2, DNAI4, GCLC, JUP, P2RX4, KLHDC2, RAB17, FBN2, EIF2AK3, FGF3, PRAMEF13, H2BC21,
ADH7, MAP1LC3C, PTPRJ, LZTR1, CPA2, TMPRSS15, ANO2, F11R, STIM1, ZC2HC1C, P4HA2, CCPG1, PIK3C3, ABCC10, RAB30, SH2D2A, WDTC1, CETN1, HHIPL2, PGAP3, EGLN3, IRF9, PGRMC1, ERVMER34-1, TXNL4B,
ADRA2B, MYO1D, HOXB2, ADAM21, PLEKHG6, SLC19A3, HOXC13, VPS9D1, MARCHF6, GRIN2C, BDKRB2, TAS2R1, ATPAF2, HTR1D, SERPINB7, NR0B1, RAB26, ENTPD2, SNN, FSTL4, CST5, SLC6A14, PSG5, PLPP2, TEC,
TACR2, MYL9, FHL2, OLFML1, FAM90A1, KRTAP5-3, WDR13, MAGEA8, POF1B, TNF, TRIM13, NALF1, RFPL3, AKR1C1, GPR75, ULBP1, AUP1, EFCAB6, BCORL1, PRSS53, ADAP1, SFRP5, G6PC2, ZFHX3, PI3,
DAAM2, S100A14, FGF9, RCE1, CLN3

Decreased expression (309):
CDC20, PLK1, UBE2C, KIF14, KIF20A, PSRC1, TOP2A, CCNB2, EZH2, CD320, CCNA2, DCK, POLE2, CDK1, CDC45, HMMR, KIF15, VDAC1, PCNA, HJURP, SUV39H1, FABP5, BIRC5, STMN1, AURKA,
HADH, KIFBP, ASPM, SLC35F2, DEPDC1, KIF11, KIF4A, SDHB, DLGAP5, CDCA8, BID, LBR, LSM6, PARP2, C2CD5, TRAP1, PSMG1, SMC4, NUP85, EXO1, DSN1, CDK4, NCAPG2, VRK1, SPAG5,
MYBL2, MIS18A, RFWD3, DBF4, CETN3, YKT6, CENPA, FBXO5, ASF1B, LANCL2, SHCBP1, PTTG1, ZDHHC6, SUMF2, HMGB2, NEK2, TROAP, EBNA1BP2, SPDL1, BORA, NDC80, USP1, MAD2L1, ATF5, CCNF,
NUSAP1, KIF18A, CKAP2, TPX2, NEIL3, LSM5, PIMREG, NUP93, KIF23, SPC25, TACC3, DDX50, CENPE, SKA1, FIRRM, CYCS, SCYL3, NCAPH, HSPD1, CDCA4, FOXM1, AURKB, UBE2S, OIP5, ERCC6L,
YEATS4, TIPIN, PSIP1, DNAJC9, RACGAP1, ATAD2, CDCA3, CDC6, GEMIN2, MKI67, ZWILCH, UBR7, BRCA1, ZNF83, EXOSC9, FANCI, CDC25C, GGCT, EXOSC8, RFC2, TTK, RPL39L, CDKN3, BZW2, NUP205,
RFC3, PRPF4, TDP1, PBK, TRIP13, TEX30, DHFR, NCAPG, C1QBP, ARHGAP19, OXCT1, RPIA, GTSE1, TBP, TMEM38B, SLC5A6, DTL, CHAF1B, NUP54, HMGB1, RUVBL1, CEP55, KIF18B, TBPL1, CEP76,
METTL18, PPIH, PARPBP, GINS2, POLA2, BARD1, POLD1, PAFAH1B3, ENY2, RFC5, CDT1, DONSON, LIPT1, PALB2, ARL6IP1, TOMM34, ADH5, CEP63, DCP2, MTERF3, NSDHL, AK4, TRIM28, MPHOSPH9, RBBP8,
KRR1, SF3A3, LSM3, CLPX, TFPT, CASP8AP2, ITGB3BP, TTF1, INTS14, PRC1, TMPO, CENPN, POLE3, IARS2, NPM1, ZNF551, ZW10, COASY, APPL1, HELLS, LMNB1, XPO7, ACTR6, WDHD1, TRMT5,
CRYZ, DCTD, CD81, CENPU, CENPS-CORT, ANP32B, NUCKS1, RMI1, UCHL5, RNASE7, ELP4, GINS1, PSMG2, HAT1, BACE2, MAT2B, RMND1, RXYLT1, MNAT1, CCNB1, PSMC3IP, LIAS, IGFBP4, ZMYM1, LSM2,
HNRNPA2B1, DNMT1, LAP3, RFC4, LARP7, CENPC, PSME1, PRMT1, SAE1, TFAM, KATNA1, MCM10, THYN1, CCT6A, SNRPB2, FN3KRP, STUB1, LSM7, CKS2, MED28, RCN3, UFSP2, VBP1, SNRNP40, SNUPN,
ZNF274, PNRC2, PAXIP1, SLC37A4, NCAPD2, MCM6, CD58, RPA3, MRPS16, PRPF39, TRA2B, MRFAP1L1, CSTF3, HMGN1, U2SURP, CENPF, SNRPD2, NR1D2, MOCS2, NUDT6, ORC6, ERAP2, POLR3K, CCDC59, DTYMK,
FXN, PROSER1, PARP1, ASDURF, OBI1, RBMX2, CCNE2, MKKS, CDKN1B, ASCC3, PPP1R8, CCNT1, SDHAF3, AP2S1, CHEK2, DNM1L, DDX46, DSCC1, GPHN, MRPL39, GARRE1, GPN3, SEH1L, GTPBP8, HMGN2,
RPL26L1, POLR2G, STIL, UBE2V2, PA2G4, BUB3, LARS1, FAM111A, IMPA1
